Organism: Homo sapiens
Source: CM4AI KOLF21J CRISPRi Gene Perturbation Atlas, Harmonizome

Up-regulated genes (250):
HSPB2, DMRTC1, GABRD, CHRNA1, PEBP4, PRICKLE4, ANKLE1, FGFBP3, CYP11A1, SP6, GPR149, CHADL, LOXHD1, ZFHX2, DNAJC2, APOL1, F2, ERLN, ASIC4, DHX34, OR2A12, RHOXF2, CFAP97D2, CA2, TMEM64,
DNAJC3, KLK2, SEPTIN11, ADGRF4, C9orf50, GSG1, CNTN4, PKHD1L1, ATRX, RGPD3, SLIT2, ROM1, ACTL8, OR9Q1, TRIM73, AKR7A3, TPPP2, PRDM4, ATP6V0E2, P2RY2, SPINK4, ACP7, CNR1, ZC2HC1A, OR52N5,
UGT2B15, SNX10, GABARAPL2, LRRC15, SIM2, PDZD9, RNMT, BNIP5, CPNE1, ALOX15, KRT17, VCX3A, CSRNP3, CBX8, TEKT2, ITPRID1, STRIT1, ADAM29, MTHFD1L, HIF1AN, GBP6, AK7, SMIM41, MARCHF4, IL17REL,
BCO1, CFAP126, RTL5, ZDHHC22, LRRC3C, SPDYE9, FXYD3, GPR17, PTK6, NDST4, PTGS1, HTR7, APOA2, IL26, CCR3, LCT, EXOC3L1, C8orf74, ABCC4, TNFRSF13B, NOTUM, TAS2R5, TAF15, GOLGA6L9, DNAH10,
ANXA13, HBZ, SMIM5, IL22RA2, SLC17A3, STARD6, ZNF530, CHI3L1, P2RX2, MON2, SMIM11, ARK2C, PMCH, MTCL1, SCRT1, ESYT2, TTC3, ADAMTSL5, ESR1, TAT, PCDHGA4, RCN2, ADRA1A, MCEMP1, ASCL3,
PCDHGA11, KIF6, KNG1, FHIP2A, CLRN2, WNT7B, CDC20B, DHRSX, CYP2D6, IRF8, GAB3, FLOT1, FAM219A, KLHL24, POTEF, LY96, CDK6, ZBTB43, CD80, CD52, THRSP, STAB1, CALCA, RASSF5, CASP4,
CFAP99, COL22A1, DRD1, SLC46A2, PNMA5, LGALS4, AXDND1, ALOX5AP, THBD, ITK, CCDC13, EMB, KCTD13, SIRT5, NR4A3, HSF4, IQCF1, VAX2, LSAMP, PEPD, ARHGAP39, GJB5, ZNF180, CABCOCO1, OR2AT4,
HCRTR2, H2BW2, GLUD1, FGF10, GPR151, AGT, SHOX2, CYS1, NIPSNAP2, EIF2AK2, MUC16, FAM9B, OR2A2, KLRF1, UPB1, LRRC10B, NDUFA2, FGR, PVRIG, TCF24, SUV39H1, LMOD3, TMEM132E, KLK14, TREH,
BCL2L15, EBLN1, APOL6, ARFGEF2, ACKR2, CCR9, NPAP1, PLAAT2, GDA, TDO2, GOLGA4, ITIH2, PPIAL4C, RSAD2, TAC1, FGD2, LAT, CELF3, AQP10, GGT5, ZFHX4, ZFP64, ATCAY, FAM221B, ARL1,
ZNF556, TTLL10, NOTCH2NLB, ELP1, C1QL2, S100A3, MTHFSD, BMP5, SCFD1, MZT2B, GTF2IRD1, HOXD1, PPP2R5B, CEP63, FKBP1C, PRSS54, LYPD6, TBXA2R, DNAJC5B, SDSL, SLC22A11, EPB42, PTP4A1, GYPB, THAP1

Silenced gene: ZNF142
